# GPR160 knockdown 96h HA1E

Organism: Homo sapiens
Source: Enrichr library L1000 Kinase and GPCR Perturbations
Set type: genes differentially expressed after knockdown, knockout, mutation or overexpression of the named gene
Resource: https://clue.io/

Up-regulated or higher (300):
BBS1 MDFI GAS2L1 LRRC3 FOXL1 TRMT44 GRINA MAGEL2 WRAP53 CHRNA6 RETSAT NHERF2 MYBPC3 RPL3 VAX2 SPPL2B ZFP64 CDHR2 RNF24 WDR55 FGD1 ATP10D SLC25A30 ERC2-IT1 UBC
RNFT1 CUL1 HDHD5 DKC1 TES DNAJC22 RFX2 HLA-C GAB2 ADTRP ZNF529 NAA40 KRT31 IVD BMPR2 SSTR1 DOP1B KMT2A SLCO2B1 IRF7 SHBG CRCP LOC647070 PCNX2 FLJ21369
SHANK2 TMF1 MTOR CDKL1 FLAD1 CMKLR1 AGFG2 FTH1P5 FLJ42627 MNX1 ELL NPHP4 CDKN1A TMEM238L GEMIN7 LOC100131510 ASPHD1 PDPK1 CEP131 CNTN5 LOC282997 SPHK1 PKD2L2 CNOT4 TUBG1
PISD LCP1 SLC25A10 ERGIC2 WIZ DPP3 PRKD3 STAG3L1 VAV2 GFRA2 FOXO4 DOCK2 HTR7 HP TBC1D10B SLC18A1 GTF2A1 RGP1 GLP1R TBX1 GOLIM4 MEP1B RPL27 SLC25A22 ARMC7
RASSF8 LOC729799 KCND1 NEURL1 RASAL2 REL FOXD3 CACNB3 ADAMTS20 FOXRED2 ITIH4 ZNF41 CPA2 DDX27 THRB LOC100131298 CABIN1 PLCB2 PNLIP ULK1 FRMPD1 STAT5A SIGLEC5 LPAR2 KCNC3
ID2 GPHN KRT85 MBD3 ZNF254 MED14 NACA SMARCC2 TMEM212 PDE3A IRF4 GAPDH VTI1B SPRING1 SIK1 FZD9 RHD ALDOAP2 SCIN PIEZO1 TBC1D22A C2CD2L ERAL1 ITFG2 SLC6A6
RNF34 GPN2 SFXN3 ALX3 EFCAB6 MFSD12 POTEKP INSL5 STX2 TTLL5 HOXC8 RBM19 LLPH FBN2 FAM163A MCF2L ELAC2 ASMT ZNF667 SLC7A2 SULT1A1 KCTD5 OR10C1 RNF31 PHF20
PLAGL2 SNHG3 FOXK2 KLHL1 MEG3 OR10H1 UBR5 KSR1 CA9 MUS81 ATXN7L3B ZNF696 SSRP1 CACNG1 SIGLEC15 FUT6 ADCY9 RAB26 TMSB10 NPAT MEAK7 HOXA4 MACO1 RPS3A ISOC1
BRINP2 LLGL2 TBC1D16 CHM TOMM34 PDPN RIPOR1 DOCK3 C9 STARD8 NR2C2 C22orf31 ASIP IRF8 OTUD7B SLC35C1 ALKBH4 TFPT SPATA2L LMX1B AP4M1 OSGEP MYO15A MOGS GNL3L
ZCCHC14 PDE1C LRRC37BP1 DHRS11 CHAT MAP4K4 ADRB1 COQ4 IL26 EFR3B LRP12 ODZ3 HIF3A ABL2 CDKL5 MINDY2 TTLL1 PAX9 LTC4S APOBEC3G DOCK5 BPIFA1 TBC1D8B KHDC1L APP
BCL2L11 HUNK CYP2W1 KRT37 DPYSL4 ALDOB HOXC4 STK10 MAD1L1 OR1F2P THTPA ZNF337 SLC25A46 HMGXB3 PPIAL4A TRIP11 TEX261 INPP4A LILRA4 SCT ABCB1 DGCR6L MLNR LAPTM5 ANKH
PPP2R1B MADCAM1 MELTF CLN6 HSPBP1 IRF5 IFT56 PDXK ADAMTS2 KIF1C NHERF4 B4GALT3 CYTH2 CCDC88A SHC1 HYDIN P2RX3 APEX2 HES2 GDF11 GNL3LP1 DENND4A IGFBP3 IRF2BP1 NACA2

Down-regulated or lower (300):
SLC2A2, DAO, ALLC, PRKD1, CTAGE1, ENOSF1, SBSPON, FBXL5, FBXW12, LOC1720, MRPS18C, GABRG3, KCNA3, KLF8, ARMH3, LARP7, LOC79999, TAF7, SULT4A1, SCN7A, HCG4, NUP54, SLC45A2, PPP2R5A, PHF8,
NSL1, GNRH2, CNTNAP3B, SDHAF3, ELP4, HOXB3, AMHR2, COIL, PRM1, CYLC1, PGM5, TBX2, CEMIP2, PTCH1, LOC100127886, RPS28, APOL2, NEIL1, KRIT1, AGBL3, PRODH2, ARL8B, TTTY15, ZNF174, MUC1,
C1orf21, GLI1, NAB1, SPG7, RAB3A, SUPT7L, ITGB1, PFDN1, CST1, IL15RA, GPC3, KIF2A, SPC25, TUBB1, KPNA3, PRKAB1, SLC25A17, PARPBP, ENDOU, ZNF355P, TMEM222, DVL2, DRICH1, RAVER2, SORBS1,
PADI1, R3HDM2, MAN1A2, GP6, PA2G4, UTP18, TUSC2, DDX5, CYP3A43, ALG8, C1orf35, PCID2, BRCA2, DDX18, URB2, ZNF35, AFM, PBRM1, ZNF442, KAT8, GP5, MRM3, ZWILCH, ADSL, RCL1,
AMMECR1, IRGC, VCL, IL12B, UGT8, HGD, SH2D1A, IHH, PF4V1, LDB3, HNRNPA3, XRCC1, C1orf116, STMN2, DYNC1I2, FGB, EXOSC8, KDM4D, GNAZ, MRPL49, SIT1, FGF6, STEAP1, ZNF674, SOX1,
ENPP4, VWA8, RRP7A, CLCN2, TBL1XR1, ABCG4, ACTG2, ACSM3, AGPAT1, LIME1, CLEC1B, DOCK9, WDR59, ZNF576, NT5E, LDHB, POMGNT1, H3-4, BCAS4, MPL, LOC100129648, ACTR1B, SMO, PPP3CB, BLZF1,
TUBG2, ARHGEF26, MRPS18B, TGIF1, CDK1, NPTX2, PTGDR, CORIN, LPA, PHF24, EPHX3, CDK19, FAIM2, ZNF614, FAM224A, USP53, DDX19A, GGCT, FEV, CLCA3P, PI15, HIKESHI, MOS, LGALS1, PTH,
IGH, PIN1, MROH9, S100A1, CTAGE9, TUT7, ACSM1, CASQ1, AIMP1, COPS2, CILK1, SEMA3G, ST3GAL4, MIOS, CST3, PUM3, NAT9, NEB, OSBP, PIN1P1, KHK, ARHGAP15, HUS1, ANKRD34C, WIPI2,
DESI1, ARMC8, UFSP2, SLC25A42, CHRNB1, ZNF185, SCN11A, TMEM50A, CDY1, CHRDL1, RABL3, BAZ2B, ZNF639, OGN, STK38, YIPF1, INVS, CST4, EGFL6, LSR, AP4S1, SIGMAR1, OR3A2, GPR45, RTN4,
FAM204A, HSPA4, PIWIL1, LMF2, FNDC8, SH3TC2, SLCO1B3, ZMYM1, MRPL57, FILIP1L, SMAD9, TDRD7, HERC1, S1PR2, COPS6, OR2J2, NOL6, RPL9, PDHB, PON1, ORC5, SSBP1, MYL4, AAGAB, ZNF391,
TRPM3, SLC25A16, NRIP2, CFB, TTTY2, SLC17A6, GATB, TOMM40, NIP7, KANK1, GTF2A2, PDZRN3, MYBBP1A, ALOXE3, PDE12, GLRX3, RBX1, ELSPBP1, NLGN4Y, YOD1, UBA2, UBE2L3, FAM174C, MXRA8, ASPA,
LOC100508797, UCP3, KRT81, PIN4, PPEF2, CSN1S1, TMA7, PRSS53, ZBTB6, MAGEH1, IFNA8, RABGAP1L, FTCD, ACHE, MORF4L1, STEAP4, DCUN1D1, TM4SF1, NOP56, DIAPH3, CAV3, PPP4R3B, INPP5K, CXCR6, SMC2
